RIPK4 knockdown 96h HT29
Homo sapiens, Enrichr library L1000 Kinase and GPCR Perturbations

Set type: genes differentially expressed after knockdown, knockout, mutation or overexpression of the named gene
Resource: https://clue.io/

Up-regulated or higher (300):
NDRG2, WFDC2, GATAD1, NUP88, CNOT2, ADCK2, TRIM22, PLCD1, SLC22A7, CD69, TSPAN5, S1PR2, TKT, APOL2, CFAP70, BBS1, MED6, MYC, UTY, RGSL1, SIM2, ZMYM4, GPT, SLC9A7, PARVB,
PPP3CA, ANGPT1, FKBP8, NYNRIN, CCNT1, RPS3, SMO, GIN1, RPRD2, FHL5, LY9, ODAD2, VARS1, MEGF6, GRAP2, ZNF197, ATP5F1B, HLA-DOB, KIAA0509, CHRNA6, CD5L, UBE3A, CAMK2G, SIRPB1, TUBA8,
OCLM, CEP68, FAM163A, NT5M, DLX6, ACIN1, ZSCAN2, TFG, RNPS1, ATG10, CST8, C1orf116, WNT16, ERH, PLCB1, SIGMAR1, GIT2, IL5, GOLGA8A, TIAM1, ESPN, VAV3, PABPC3, LETM1, PDCD5,
LRCH1, F12, MCM3AP, RREB1, PTPRG, ULBP1, ZNF22, SNRNP40, CSF3R, SSX1, ROBO4, HSPA4L, ASF1A, SUPT6H, LOC79999, BCL2, AQR, MAP3K2, OR7E36P, PRKDC, NFX1, HPSE2, RNF39, NFIX, TSEN2,
SLIT3, THOC2, NBN, GPER1, TRAF3IP3, ATP5ME, PNO1, WDR62, IL3RA, HSPBP1, ABCD4, CCDC9, SUPT5H, SETD3, FAN1, ROS1, INPP4A, CA5A, KSR1, PARP3, TOMM34, ELL2, PIAS1, EYA3, MXD1,
BORCS8, DHX9, GPR176, NEBL, MARK3, SDK2, GFOD1, MANBA, DBNDD1, PRKY, TAAR5, LIMK1, ZNF329, FES, MDM2, SIDT1, ARNT, TBX6, ZNHIT1, KLRK1, GGA2, ERGIC2, LRRC31, KIFC3, PKD1,
GRN, BIN3-IT1, RUVBL1, MTERF1, TBC1D19, WDR77, TUBGCP2, CXCR3, AP2B1, SNRPA1, MYL7, F2RL1, KCNA4, CNOT3, EPN1, SLC43A1, MTREX, MBOAT7, GSTM2, TRAPPC6A, TMPO, SSTR1, MAL, FUT2, TMT1A,
REPS2, MOK, RPL13, ZBTB43, HIF3A, DYRK1B, GTF2H2B, SLC5A7, MRPL33, ZSWIM1, ABCF2, PCDHB12, SCAND2P, PCCB, FZR1, LOC100287483, RHCG, PPM1E, CSTF2T, SH3GL3, PSMB10, OR5I1, RPAP1, VWA7, ECH1,
CYTH3, DNAJC6, FOXP3, KRT75, AAK1, CBL, MLLT10, KIR2DL2, GTF2I, DGCR11, NENF, CPA2, GPATCH4, CHRD, ADAMTS13, PUS7, MOSPD3, ZZZ3, AKAP3, BRCA1, MECOM, INPP5B, ZNF750, IVL, ELL,
TYRO3, THAP11, GPR37, STAT1, NINJ2, IRX4, GRIK1, KCNC3, FOXRED2, FAM182A, LYPLA2, NTRK3, IGLV4-60, PYHIN1, TRAPPC9, HIVEP1, ACRV1, VPS11, SLC6A11, HTT, ARFGEF2, BRF1, P3H3, KCTD20, HNRNPA0,
SMIM8, DSE, TNFRSF10C, CCR6, TNKS, PNPLA3, TAP2, LOC100131510, PSG7, HRH2, PDCD11, STIP1, ARHGAP1, PHAF1, ACTMAP, TERF2, ABCC2, FCER1A, TP53AIP1, NYX, TLX1, PRRG4, DPF3, CFAP410, SCFD1,
IL19, ABCB4, ZNF384, MARCHF5, NUDT9, VAPA, CPSF1, MATN1, DMAC2, C9, TRAF6, POLL, SERPINB8, FLNB, SMA4, BRAF, SLC26A1, RAB2A, SIRAL2, NFATC3, XYLB, SMOX, AHI1, MTF1, PRDM16

Down-regulated or lower (300):
FSCN2, SLC19A4P, RAP2C, TOP3A, CYP2B6, NDUFAF7, PRKN, FKRP, TEF, TAF7L, PJA1, CHCHD2, ORC5, PSMB6, DERA, AHCYL1, TBX3, MACO1, DIS3, CDH9, ZNF202, GCH1, MGC2752, RAX, ACTR1B,
CCNB2, CCDC86, NR1I3, ASB4, DGKI, TRMU, PCDH7, RXFP3, CALM2, ADGRG6, ST8SIA2, NOP16, EPB42, SLC6A2, PEX14, BCAP31, DSN1, TNP2, GABRG3, MORF4L2, APEX2, WNT3, TTN, DIAPH2-AS1, SRD5A3,
ZNF324, CENPO, SKA1, BTD, GRK5, NPVF, PPFIA3, MMP24, FGF12, IL12B, PXN, GPR68, BTF3P11, SPAST, CAVIN1, MIP, ATP2B3, TPSG1, GRIK2, LOC400084, SNED1, MYF5, CRYBA2, H2BC13, ARHGEF28,
H4C6, ST8SIA3, IFNA1, TSBP1, PDAP1, FAM124B, PSMA2, VCL, EIF2B5, TNIP1, NPHP1, ITSN1, GSC2, H4C7, PNLIPRP2, MAGEB1, NECTIN3, SARS2, CDKL5, DDX4, CA3, GAD2, CTAGE11P, LBX1, STEEP1,
KCNJ13, NAG18, CCAR2, TRIM48, NIN, HOXD13, ZNF184, ZNF41, MYNN, USO1, PAEP, NR2F6, SMAD5-AS1, PRDM13, PAX3, RPS10, FICD, DLGAP1, IFT74, JAK3, TRA2B, ZNF142, ZNF813, SCN1A, FASTKD4,
CFAP298, SNTB2, MVP, IGHV5-78, DELEC1, SLFN12, CETN2, NSL1, UGT2B17, SMPDL3B, NRXN1, RPL7A, SOX1, CDK10, ADGB, DCTN4, NDUFAF5, WNT1, PIN1P1, ZNF606, PLEKHF2, ACYP1, LOC100130741, S100A13, CDKN2C,
SPO11, GEM, SGTA, NABP1, PTTG2, DCUN1D4, OR2F2, TMCO1, CENPQ, GRIN2D, JADE3, SLC39A1, KRT36, SUSD5, ITPKA, NDST4, BLZF1, ZBTB6, RNF113A, TMEM127, ZNF771, PPY2P, SACK1E, PFKFB3, RBMXL2,
LLPH, TRIM14, MED4, CSTF1, RAVER2, TAF11, NTS, FLJ20712, PTPN1, LOC57399, PPP1R3A, RGS11, OR12D2, WSCD2, NIPAL3, PEX1, FUBP3, ZNF180, DEPP1, SIGLEC9, BMP8A, TRIM15, SLC18A1, PTPRA, PLSCR2,
CASS4, SUCO, SCN9A, TRMT44, MYO16, ST3GAL6, HMGN2, RAB7A, GLS2, FOXB1, PGK1, ZNF442, VPS16, ZIC4, DNAJC8, SPATA6L, PGAP3, BCKDK, KRT37, MTMR7, PCCA, KCNH1, AMELY, MMP16, ZNF174,
SLC16A3, DGCR6L, ZFR2, TAS2R9, PYGO1, E2F8, H2BC3, MEP1B, BRDT, PRPS1L1, IK, OR3A2, ADAMTS20, RPS20, PCYT1B, PLPP3, PIN4, VCX2, DBI, SPAG6, DGKQ, BBS10, NDUFB2, RSU1, OS9,
GOLT1B, TAFAZZIN, SLC52A1, OPCML, NTN3, MUC13, ZPR1P1, VRK3, NSDHL, ELOA2, FGF20, LFNG, GCM2, SSTR5, MYL12B, TRPA1, MED27, ATF2, MSH4, HOXD12, DHX40, ANKS1B, FOXD3, HERC4, GAPDH,
HSD11B2, WASHC3, KRT33B, RNF17, ACSL6, IAPP, CTRB2, GIPR, ADAM18, GABRA3, MTRF1L, ADRA1A, ZNF345, GLP2R, SUMO1, GRM7, COQ7, CC2D1A, MYO7B, TNFRSF11B, PCDHB17P, GPR135, MKKS, PRDM9, KIAA1661
